Organism: Homo sapiens
Source: Harmonizome dataset Tahoe Therapeutics Tahoe 100M Perturbation Atlas
Set type: drug perturbation
Association: gene-drug perturbation associations by differential expression of gene following drug perturbation
Measurement: gene expression by RNA-seq

Increased expression (100):
VGF MYH9 ERRFI1 INHBA NR3C1 SNAP25 MCL1 STC1 HIVEP2 GBE1 FNDC3A EXT1 ZFHX3 SMOC1 ADARB2 LCOR NBEA FTH1 EGFR DOCK5 PARM1 RORA TOP1 ANKRD36C DCBLD2
PAEP EEF2 SDK1 GRB10 SLC4A7 HOMER1 ZSWIM6 DGKD BACE2 DUSP10 SETX PSME4 CHGB TPP2 RNASE12 ST18 KLF7 EFNA5 PLOD2 FAM13A JUN TNFRSF21 DYNC1H1 VEGFA EZR
UNC13B HSPA8 IVNS1ABP PPP1R15A WLS TOX3 RPL3 TTC19 KCNJ6 LPP SRRM2 BRD2 ELMO1 MCTP1 DOCK4 DDX39B TBC1D15 TRPA1 AHR LIMCH1 NANOS1 SOBP LSAMP EPHA4 GOLGA3
IRS2 ZZEF1 CRY1 TRIP12 SLC8A3 SON INTS6 TBC1D22A CHFR UBE2QL1 OBSCN ASPH KDM5C TSPYL2 RUNX1 AGO2 GPC6 MPRIP IQSEC1 ELL2 PITPNC1 PGM3 AQR ATF6 SVIL

Decreased expression (100):
PTMA CALCA TENM1 CENPF NALF1 TOP2A GAPDH PEG10 KCND2 RPS21 NKAIN2 ADGRL2 SYT1 PABPC1 KCNB2 ACTG1 MKI67 RPS6 CACNA1D PITPNM2 NUCKS1 SINHCAF MIS18BP1 HNRNPA2B1 SASH1
S100A9 FGF14 GPC5 NCOR1 RPL8 ROBO1 NIPSNAP2 KPNB1 PDE4B SMARCC1 CHCHD2 ATP5F1B FTL PEX5L PCCA CCDC88A GNAS RIMS2 ARB2A SNTG1 ARL6IP1 PKM G2E3 ASH1L SMC4
RPS25 NUF2 POTEF RPL38 REV3L SLC35F4 SYT4 TXNRD1 GRIK1 EIF4A1 IFI6 CHGA PRKDC ISG15 PFN1 TPX2 TUBA1B RPL11 NLGN1 RPLP0 KHDRBS1 TSHZ2 PDE10A RPL7 ZNF292
TUBB4B RPS29 ITPR2 RAD21 RPS23 RPL32 RPS8 RPL19 RIT2 HSPD1 RPS15 TMSB10 DGKB NFIA RTN4 AURKA MAP1B FOXP1 CBX3 CACNA1A TUBB ASPM SYNE2 RPLP1 KTN1

Set: Fluvoxamine (maleate)_SHP-77
Fluvoxamine (maleate) perturbation in SHP-77 cell line (Tahoe Therapeutics)
